Organism: Homo sapiens
Source: BioGRID ORCS
Library: H1 CRISPRi (Horlbeck, 2016) (CRISPRi, inhibition, dCas9-BFP-KRAB)
Format: Pool, phenotype screen
Genes scored: 5110
Analysis: MAGeCK-iNC
Study: Leng K (2022), PMID 36303069

Hits (152):
- PTPRA: Gene Score 1.73
- PIK3R1: Gene Score 1.48
- PDPK1: Gene Score 1.4
- CDC42BPB: Gene Score 1.38
- CDK4: Gene Score 1.2
- THRA: Gene Score 1.16
- GABRB3: Gene Score 1.04
- TGM2: Gene Score 0.993
- AURKB: Gene Score 0.963
- CDC25B: Gene Score 0.94
- CFL1: Gene Score 0.939
- RARG (retinoic acid receptor gamma): Gene Score 0.892
- ARPC5: Gene Score 0.794
- PEAK1: Gene Score 0.744
- ARPC2: Gene Score 0.708
- SBF1: Gene Score 0.697
- TAOK3: Gene Score 0.694
- CALR: Gene Score 0.68
- GALK2: Gene Score 0.679
- CDKN2A (cyclin dependent kinase inhibitor 2A): Gene Score 0.667
- GIT2: Gene Score 0.664
- HTR7: Gene Score 0.657
- LAMTOR3: Gene Score 0.657
- CHEK2: Gene Score 0.649
- MAPK8IP1: Gene Score 0.643
- NDUFS8: Gene Score 0.641
- NTC: Gene Score -0.909
- MAP4K3: Gene Score 0.639
- AK7: Gene Score 0.628
- TARS1: Gene Score 0.607
- RAF1: Gene Score 0.602
- EPHA2: Gene Score 0.589
- NDUFAB1 (NADH:ubiquinone oxidoreductase subunit AB1): Gene Score 0.588
- ACSL4: Gene Score 0.586
- MAP4K4: Gene Score 0.583
- NCOA5: Gene Score 0.579
- CA11: Gene Score 0.569
- HGS: Gene Score 0.564
- PDHA1: Gene Score 0.559
- AKT2 (AKT serine/threonine kinase 2): Gene Score 0.55
- MBL2: Gene Score 0.548
- KCNH6: Gene Score 0.545
- TF: Gene Score 0.538
- IL2RG: Gene Score 0.532
- C1QC: Gene Score 0.532
- STK35: Gene Score 0.528
- PTPRM: Gene Score 0.523
- GLRA2: Gene Score 0.522
- ADRA2C: Gene Score 0.521
- IRAK1: Gene Score 0.519
- MAP3K7: Gene Score 0.515
- CACNG1: Gene Score 0.513
- SCN5A: Gene Score 0.512
- MAST2: Gene Score 0.511
- B4GALT1: Gene Score 0.509
- ADORA2A: Gene Score 0.507
- TGFBR2: Gene Score 0.504
- PLPP2: Gene Score 0.495
- PANK1: Gene Score 0.477
- MAPK13: Gene Score 0.477
- MAPKAP1 (MAPK associated protein 1): Gene Score 0.468
- UQCRC1: Gene Score 0.465
- TAOK1: Gene Score 0.45
- DCPS: Gene Score 0.438
- SHPK: Gene Score 0.438
- MASTL: Gene Score 0.433
- PIP5K1A: Gene Score 0.426
- CAMKK1: Gene Score 0.421
- PLA2G1B: Gene Score 0.413
- HEXB: Gene Score 0.411
- SERPIND1 (serpin family D member 1): Gene Score 0.411
- DOLPP1: Gene Score 0.41
- PTH: Gene Score 0.409
- TRAPPC6B: Gene Score 0.406
- NIM1K: Gene Score 0.402
- SMPD4: Gene Score -0.401
- TLK2: Gene Score -0.404
- ALLC: Gene Score -0.404
- EGLN2: Gene Score -0.41
- LIAS: Gene Score -0.416
- PRAG1: Gene Score -0.424
- SNAP23: Gene Score -0.433
- ARL1: Gene Score -0.437
- PRPS1L1: Gene Score -0.44
- GLTP: Gene Score -0.442
- ARPC1B: Gene Score -0.453
- SDS: Gene Score -0.46
- BRSK1: Gene Score -0.491
- PPFIA3: Gene Score -0.499
- CNR1: Gene Score -0.503
- MARCKS: Gene Score -0.514
- CSNK2B: Gene Score -0.515
- MAP3K8: Gene Score -0.515
- LSS: Gene Score -0.533
- PLPPR2: Gene Score -0.554
- WARS2: Gene Score -0.573
- PRKDC (protein kinase, DNA-activated, catalytic subunit): Gene Score -0.593
- INPP4B: Gene Score -0.597
- LRP1: Gene Score -0.601
- PRP4K: Gene Score -0.604
- RSL24D1: Gene Score -0.604
- KCNJ5: Gene Score -0.616
- GABBR2 (gamma-aminobutyric acid type B receptor subunit 2): Gene Score -0.625
- CLPS: Gene Score -0.63
- TLK1 (tousled like kinase 1): Gene Score -0.639
- SGK1 (serum/glucocorticoid regulated kinase 1): Gene Score -0.643
- CDKN2B: Gene Score -0.645
- AKAP11: Gene Score -0.647
- GATM: Gene Score -0.651
- CSNK2A1: Gene Score -0.652
- CDK20: Gene Score -0.656
- UGT1A9: Gene Score -0.663
- PLK1: Gene Score -0.665
- NDUFA2: Gene Score -0.675
- PPP1R37: Gene Score -0.678
- CDC14B (cell division cycle 14B): Gene Score -0.686
- GKAP1 (G kinase anchoring protein 1): Gene Score -0.688
- CCT3: Gene Score -0.695
- PRKAB1: Gene Score -0.707
- NRBP1: Gene Score -0.754
- DLD: Gene Score -0.754
- CHRNA7: Gene Score -0.755
- WDSUB1: Gene Score -0.767
- NRIP1 (nuclear receptor interacting protein 1): Gene Score -0.806
- PIK3CB: Gene Score -0.807
- NID1: Gene Score -0.809
- ADK: Gene Score -0.87
- ILK: Gene Score -0.982
- ATP6V1A: Gene Score -0.991
- PPP1R12A: Gene Score -1.02
- FLT3LG: Gene Score -1.07
- ITGA4: Gene Score -1.07
- STK40: Gene Score -1.09
- NDUFC2: Gene Score -1.12
- TAF1: Gene Score -1.13
- BRD2: Gene Score -1.16
- PPP1CA: Gene Score -1.17
- DYRK1B: Gene Score -1.17
- MTMR3: Gene Score -1.27
- PPP2R1A: Gene Score -1.31
- PPP1R1B (protein phosphatase 1 regulatory inhibitor subunit 1B): Gene Score -1.5
- TTK (TTK protein kinase): Gene Score -1.52
- RAB7A: Gene Score -1.72
- CSK (C-terminal Src kinase): Gene Score -2.03
- MED1: Gene Score -2.19
- KIF1A: Gene Score -2.52
- HMGCR: Gene Score -2.55
- KAT5: Gene Score -2.59
- PI4KB: Gene Score -2.66
- TYRO3: Gene Score -2.94
- LSM6 (LSM6 homolog, U6 small nuclear RNA and mRNA degradation associated): Gene Score -3.04
- AXL: Gene Score -3.97

Screen: Regulation of phagocytosis in iAstrocyte
Genes with a significant negative gene score are enriched in a population with reduced phagocytosis upon KO, suggesting the gene normally enhances phagocytosis|Genes with a significant positive gene score are enriched in a population with increased phagocytosis upon KO, suggesting the gene normally inhibits phagocytosis
Cells: iAstrocyte (hiPSC-derived astrocyte)
Setup: Timecourse, 24 Hours
Phenotype: phagocytosis
